OTUD6B
Homo sapiens, CM4AI KOLF21J CRISPRi Gene Perturbation Atlas, Harmonizome

Up-regulated genes (226):
ABCA10, ABCB11, ACOT12, ACOT4, ACTL10, ADGRF5, ADIPOR1, AMN, ANKRD34A, APOF, APOL3, ASB17, ASB9, BARHL1, C1orf146, C1orf232, C1QTNF6, C2CD4A, C8orf89, C9orf40, CALML6, CASP4, CCDC121, CCDC148, CCDC166,
CDHR4, CGRRF1, CHEK2, CHRDL1, CHST11, CIBAR2, CIITA, CLEC20A, CLEC4D, CLEC5A, CLK2, CMSS1, CNIH4, COL15A1, COL19A1, COX4I2, COX7B2, CRHBP, CSAG3, CYLC2, CYP2D6, CYP2J2, CYP4F12, CYSLTR1, DDC,
DHDH, DKK1, DLL4, DMP1, DNAAF6, DNTTIP2, DUOX2, DUOXA1, DUSP18, ELANE, EMILIN2, F11, FAM228A, FBN3, FGF13, FOXA2, FOXN1, FRK, G3BP2, GARNL3, GCNT3, GDF9, GLDN, GLIPR1L2, GNRHR,
GOLGA8T, GPC5, GPR83, GSG1L, H2BK1, H3-5, H3C14, H3C3, HADHA, HBM, HLA-C, HNRNPU, HP, HSP90AA1, IFI35, IL26, IL27, INHBB, ITGAE, ITPRIPL1, KANTR, KCNMB1, KCNU1, KIAA1755, KL,
KLHL38, KMT5A, LCK, LDHC, LEP, LEPROTL1, LHX2, LMX1A, LOC124903372, LRRC32, LRRC61, LRRN3, LRRN4CL, LVRN, MAPK9, MDFIC2, MED24, METTL21A, MIA, MISP3, MRFAP1L2, MRPS17, MSANTD4, MYC, MYH11,
MYH7B, MYOT, NAT2, NOX3, NPNT, NR5A1, NTRK1, NUAK1, NUDT16L1, NUTM2D, NXPE2, OLFM1, OR1C1, OR1L6, OR5B21, OR6B1, OR9A2, OSBPL1A, OTOR, PAX7, PEF1, PGLYRP1, PIK3IP1, PLPPR5, POC1B-DUSP6,
PPP6C, PRDM1, PRG2, PRKRA, PRMT3, PROCR, PRRT1B, PRSS37, PSAP, PSG8, PSORS1C1, PTPN22, QNG1, RAET1G, RBFOX3, RDH13, RGS3, RGS4, RPL23, SERPINB7, SIGLEC9, SIX5, SLC12A3, SLC12A5, SLC15A3,
SLC17A1, SLC22A9, SLC49A4, SLC4A7, SLCO1C1, SMARCAD1, SMIM5, SMIM8, SMPD1, SNX6, SORCS1, SOWAHB, SOX18, SPATA25, SPATA31G1, SPG11, SPMIP11, SPTBN5, SRM, ST18, ST6GALNAC1, STC1, STRIT1, SUGP1, SULT1A2,
SUPT16H, TAS2R19, TBC1D21, TCEA2, TCF12, TCOF1, TLDC2, TMC2, TMTC4, TNFRSF13B, TNFSF10, TREH, TRIM34, TSPAN19, UBC, UCP2, UTP14A, VCX2, VEGFD, VTA1, VXN, WLS, YWHAG, ZCCHC12, ZNF132,
ZNF804A
